Gene list: CPC012 VCAP 6H-BRD-K74797618-10.0
Species: Homo sapiens
Database: Enrichr library LINCS L1000 Chem Pert
Set type: genes differentially expressed after treatment with a drug or compound
Resource: https://clue.io/

Up-regulated or higher (71):
- ADH5 (alcohol dehydrogenase 5 (class III), chi polypeptide)
- ALDH3A2 (aldehyde dehydrogenase 3 family member A2)
- ALDOB (aldolase, fructose-bisphosphate B)
- AMT (aminomethyltransferase)
- AMZ2 (archaelysin family metallopeptidase 2)
- ANKRD12 (ankyrin repeat domain 12)
- AP3S2 (adaptor related protein complex 3 subunit sigma 2)
- APOE (apolipoprotein E)
- APPBP2 (amyloid beta precursor protein binding protein 2)
- ATP2A3 (ATPase sarcoplasmic/endoplasmic reticulum Ca2+ transporting 3)
- BBX (BBX high mobility group box domain containing)
- BEST2 (bestrophin 2)
- BFSP2 (beaded filament structural protein 2)
- BICD2 (BICD cargo adaptor 2)
- BSPRY (B-box and SPRY domain containing)
- C5 (complement C5)
- C6orf62 (chromosome 6 open reading frame 62)
- CANT1 (calcium activated nucleotidase 1)
- CASKIN2 (CASK interacting protein 2)
- CCR3 (C-C motif chemokine receptor 3)
- CD81 (CD81 molecule)
- CDHR1 (cadherin related family member 1)
- CENPC (centromere protein C)
- CEP97 (centrosomal protein 97)
- CFH (complement factor H)
- CLN3 (CLN3 lysosomal/endosomal transmembrane protein, battenin)
- CNTN1 (contactin 1)
- CORO1A (coronin 1A)
- CREBBP (CREB binding lysine acetyltransferase)
- CRY2 (cryptochrome circadian regulator 2)
- CT62 (cancer/testis associated 62)
- DDX18 (DEAD-box helicase 18)
- DICER1 (dicer 1, ribonuclease III)
- DNAI2 (dynein axonemal intermediate chain 2)
- DPM2 (dolichyl-phosphate mannosyltransferase subunit 2, regulatory)
- DTL (denticleless E3 ubiquitin protein ligase adapter)
- EDNRB (endothelin receptor type B)
- EHD1 (EH domain containing 1)
- EML3 (EMAP like 3)
- EP300 (EP300 lysine acetyltransferase)
- ERLIN1 (ER lipid raft associated 1)
- FAM168B (family with sequence similarity 168 member B)
- FOXC2 (forkhead box C2)
- GDI2 (GDP dissociation inhibitor 2)
- H2AZ1 (H2A.Z variant histone 1)
- HCG4B (HLA complex group 4B)
- HDC (histidine decarboxylase)
- HFE (homeostatic iron regulator)
- HSP90B1 (heat shock protein 90 beta family member 1)
- HSPH1 (heat shock protein family H (Hsp110) member 1)
- ICAM3 (intercellular adhesion molecule 3)
- IGHM (immunoglobulin heavy constant mu)
- KLHL21 (kelch like family member 21)
- LSM14A (LSM14A mRNA processing body assembly factor)
- LYRM1 (LYR motif containing 1)
- MELK (maternal embryonic leucine zipper kinase)
- NREP (neuronal regeneration related protein)
- ODR4 (odr-4 GPCR localization factor homolog)
- P4HA2 (prolyl 4-hydroxylase subunit alpha 2)
- PKP3 (plakophilin 3)
- PLXNA1 (plexin A1)
- POLD4 (DNA polymerase delta 4, accessory subunit)
- PTK2B (protein tyrosine kinase 2 beta)
- RBM15B (RNA binding motif protein 15B)
- RFX1 (regulatory factor X1)
- STK10 (serine/threonine kinase 10)
- SYNGR3 (synaptogyrin 3)
- TFDP1 (transcription factor Dp-1)
- TMEM258 (transmembrane protein 258)
- XPNPEP2 (X-prolyl aminopeptidase 2)
- ZNF586 (zinc finger protein 586)

Down-regulated or lower (13):
- BMAL1 (basic helix-loop-helix ARNT like 1)
- CRYGB (crystallin gamma B)
- LPCAT4 (lysophosphatidylcholine acyltransferase 4)
- ASF1B (anti-silencing function 1B histone chaperone)
- AKR1B1 (aldo-keto reductase family 1 member B)
- CENPS (centromere protein S)
- PROM1 (prominin 1)
- ACSF2 (acyl-CoA synthetase family member 2)
- PRAMEF11 (PRAME family member 11)
- TMEM156 (transmembrane protein 156)
- UBE3C (ubiquitin protein ligase E3C)
- DIPK2B (divergent protein kinase domain 2B)
- DCAF6 (DDB1 and CUL4 associated factor 6)
